# clemizole-2339

Organism: Homo sapiens
Source: Harmonizome dataset CMAP Signatures of Differentially Expressed Genes for Small Molecules
Set type: small molecule perturbation
Association: gene-small molecule associations by differential expression of gene following small molecule perturbation
Measurement: gene expression by microarray

Increased expression (100):
- ACOX1 (acyl-CoA oxidase 1)
- ADA2 (adenosine deaminase 2)
- ADAMTS1 (ADAM metallopeptidase with thrombospondin type 1 motif 1)
- ADCY9 (adenylate cyclase 9)
- ARHGAP10 (Rho GTPase activating protein 10)
- ARHGEF11 (Rho guanine nucleotide exchange factor 11)
- ARNT (aryl hydrocarbon receptor nuclear translocator)
- BMP7 (bone morphogenetic protein 7)
- C8orf44 (chromosome 8 putative open reading frame 44)
- CAPRIN2 (caprin family member 2)
- CASP4 (caspase 4)
- CCPG1 (cell cycle progression 1)
- CD47 (CD47 molecule)
- CDC42EP4 (CDC42 effector protein 4)
- CLSTN2 (calsyntenin 2)
- CNR2 (cannabinoid receptor 2)
- COL1A2 (collagen type I alpha 2 chain)
- CPM (carboxypeptidase M)
- CREM (cAMP responsive element modulator)
- CRIP1 (cysteine rich protein 1)
- CRK (CRK proto-oncogene, adaptor protein)
- CSF1 (colony stimulating factor 1)
- CTC1 (CST telomere replication complex component 1)
- DGAT1 (diacylglycerol O-acyltransferase 1)
- DLC1 (DLC1 Rho GTPase activating protein)
- DNAJC1 (DnaJ heat shock protein family (Hsp40) member C1)
- DNASE2 (deoxyribonuclease 2, lysosomal)
- DNMBP (dynamin binding protein)
- E2F1 (E2F transcription factor 1)
- ELK1 (ETS transcription factor ELK1)
- ELOVL6 (ELOVL fatty acid elongase 6)
- EML2 (EMAP like 2)
- FAM184A (family with sequence similarity 184 member A)
- FAM3A (FAM3 metabolism regulating signaling molecule A)
- FNDC3A (fibronectin type III domain containing 3A)
- GABRA4 (gamma-aminobutyric acid type A receptor subunit alpha4)
- GK (glycerol kinase)
- GNG7 (G protein subunit gamma 7)
- GNS (glucosamine (N-acetyl)-6-sulfatase)
- HSF1 (heat shock transcription factor 1)
- IFT46 (intraflagellar transport 46)
- INPP4A (inositol polyphosphate-4-phosphatase type I A)
- INPP5K (inositol polyphosphate-5-phosphatase K)
- KAZN (kazrin, periplakin interacting protein)
- LIMD2 (LIM domain containing 2)
- LIN7C (lin-7 cell polarity scaffold C)
- LINC00597 (long independently transcribed non-coding RNA 597)
- LPAR2 (lysophosphatidic acid receptor 2)
- LSS (lanosterol synthase)
- MARK4 (microtubule affinity regulating kinase 4)
- MBTPS2 (membrane bound transcription factor peptidase, site 2)
- MRTFA (myocardin related transcription factor A)
- NIPSNAP3B (nipsnap homolog 3B)
- NOL12 (nucleolar protein 12)
- NUMA1 (nuclear mitotic apparatus protein 1)
- OAZ3 (ornithine decarboxylase antizyme 3)
- ORAI2 (ORAI calcium release-activated calcium modulator 2)
- PCDHGB5 (protocadherin gamma subfamily B, 5)
- PCNX1 (pecanex 1)
- PCSK6 (proprotein convertase subtilisin/kexin type 6)
- PDLIM5 (PDZ and LIM domain 5)
- PIN1 (peptidylprolyl cis/trans isomerase, NIMA-interacting 1)
- PLCG1 (phospholipase C gamma 1)
- PLK3 (polo like kinase 3)
- PLPP1 (phospholipid phosphatase 1)
- PLPPR3 (phospholipid phosphatase related 3)
- POLR3C (RNA polymerase III subunit C)
- PPP1R3D (protein phosphatase 1 regulatory subunit 3D)
- QTRT1 (queuine tRNA-ribosyltransferase catalytic subunit 1)
- RAD50 (RAD50 double strand break repair protein)
- RBKS (ribokinase)
- RBM19 (RNA binding motif protein 19)
- RCAN1 (regulator of calcineurin 1)
- RGS10 (regulator of G protein signaling 10)
- RIN3 (Ras and Rab interactor 3)
- RNF122 (ring finger protein 122)
- RPS4Y1 (ribosomal protein S4 Y-linked 1)
- RUSF1 (RUS family member 1)
- SHANK2 (SH3 and multiple ankyrin repeat domains 2)
- SIL1 (SIL1 nucleotide exchange factor)
- SLC12A4 (solute carrier family 12 member 4)
- SLC25A23 (solute carrier family 25 member 23)
- SLITRK5 (SLIT and NTRK like family member 5)
- SNCA (synuclein alpha)
- SOS2 (SOS Ras/Rho guanine nucleotide exchange factor 2)
- SRPRA (SRP receptor subunit alpha)
- STXBP1 (syntaxin binding protein 1)
- SYNGR1 (synaptogyrin 1)
- TAF9B (TATA-box binding protein associated factor 9b)
- TK2 (thymidine kinase 2)
- TLE3 (TLE family member 3, transcriptional corepressor)
- TM7SF2 (transmembrane 7 superfamily member 2)
- TNFAIP6 (TNF alpha induced protein 6)
- TRIM29 (tripartite motif containing 29)
- URB1 (URB1 ribosome biogenesis factor)
- VPS53 (VPS53 subunit of GARP complex)
- WSB1 (WD repeat and SOCS box containing 1)
- ZNF354A (zinc finger protein 354A)
- ZNF573 (zinc finger protein 573)
- ZW10 (zw10 kinetochore protein)

Decreased expression (98):
AAAS, ABHD3, ACP3, ADAP2, ANKRD36, ATG9A, ATP8B2, BMP15, C1orf54, CDK3, CDK5RAP2, CHAC1, CHRNA10, CISH, CSF1R, CXCR2, DGCR11, DHX57, DRAM1, DSE, DSPP, DUSP5, EIF2AK2, EOGT, ETV4,
FILIP1L, FKBPL, FUT8, GAB2, GNL3LP1, GPR27, H2AC14, HP, IKZF5, IRF9, ITGB7, JUNB, KDM5C, KIF3B, KLF1, KRI1, LAX1, LILRB4, MAP3K20, MAPK3, METTL16, METTL2B, MILR1, MMP9, MTHFS,
MYO19, NDUFAF7, NFAT5, NIPAL2, NOCT, NT5M, NTSR1, P3H1, PAFAH1B2, PDE6C, PKD1L1-AS1, PNMA1, POLR3G, POR, PWAR5, RAB3IL1, RAC3, RANGRF, RCAN3, RIN1, RNASEL, RNF167, SEMA3G, SLFN12, SMR3A,
SNX15, SPATA2L, SPIDR, SREK1IP1, STIM1, SUGP1, TCEA2, TFAP4, TIGD6, TMEM134, TMEM212, TOLLIP, TRPC4AP, TSPOAP1, TUBA3C, VNN2, ZNF426, ZNF480, ZNF668, ZNF701, ZNF747, ZNF770, ZNHIT2
